# CPC009 A549 24H-BRD-K11540476-10.0

Organism: Homo sapiens
Source: Enrichr library LINCS L1000 Chem Pert
Set type: genes differentially expressed after treatment with a drug or compound
Resource: https://clue.io/

Up-regulated or higher (65):
- ABCA5 (ATP binding cassette subfamily A member 5)
- ABCA6 (ATP binding cassette subfamily A member 6)
- ABHD6 (abhydrolase domain containing 6, acylglycerol lipase)
- ABL1 (ABL proto-oncogene 1, non-receptor tyrosine kinase)
- ADAMTS8 (ADAM metallopeptidase with thrombospondin type 1 motif 8)
- AGL (amylo-alpha-1,6-glucosidase and 4-alpha-glucanotransferase)
- AKR1C3 (aldo-keto reductase family 1 member C3)
- ALDH1A3 (aldehyde dehydrogenase 1 family member A3)
- ALMS1 (ALMS1 centrosome and basal body associated protein)
- APEH (acylaminoacyl-peptide hydrolase)
- ARF6 (ARF GTPase 6)
- ARID1A (AT-rich interaction domain 1A)
- ART1 (ADP-ribosyltransferase 1)
- ATXN7L1 (ataxin 7 like 1)
- BAZ2A (bromodomain adjacent to zinc finger domain 2A)
- BCL2L10 (BCL2 like 10)
- C10orf95 (chromosome 10 open reading frame 95)
- C6orf62 (chromosome 6 open reading frame 62)
- CCNC (cyclin C)
- CETN3 (centrin 3)
- CHML (CHM like Rab escort protein)
- CLCNKB (chloride voltage-gated channel Kb)
- CNGB1 (cyclic nucleotide gated channel subunit beta 1)
- COL10A1 (collagen type X alpha 1 chain)
- CYP2E1 (cytochrome P450 family 2 subfamily E member 1)
- DBNDD1 (dysbindin domain containing 1)
- DCTN5 (dynactin subunit 5)
- DENND5B (DENN domain containing 5B)
- DICER1 (dicer 1, ribonuclease III)
- DPYSL4 (dihydropyrimidinase like 4)
- EGFR (epidermal growth factor receptor)
- EHBP1 (EH domain binding protein 1)
- EPHA3 (EPH receptor A3)
- GPC1 (glypican 1)
- H3C11 (H3 clustered histone 11)
- ITFG2 (integrin alpha FG-GAP repeat containing 2)
- ITGA8 (integrin subunit alpha 8)
- ITIH3 (inter-alpha-trypsin inhibitor heavy chain 3)
- ITM2B (integral membrane protein 2B)
- KAT7 (lysine acetyltransferase 7)
- KHDRBS3 (KH RNA binding domain containing, signal transduction associated 3)
- KIF18B (kinesin family member 18B)
- KNL1 (kinetochore scaffold 1)
- KPNB1 (karyopherin subunit beta 1)
- LAX1 (lymphocyte transmembrane adaptor 1)
- LOC100507619
- MARCKS (myristoylated alanine rich protein kinase C substrate)
- MDN1 (midasin AAA ATPase 1)
- MROH9 (maestro heat like repeat family member 9)
- NFIB (nuclear factor I B)
- PPP3R1 (protein phosphatase 3 regulatory subunit B, alpha)
- PRR5 (proline rich 5)
- PRY (PTPN13 like Y-linked)
- PSMG1 (proteasome assembly chaperone 1)
- PTPRA (protein tyrosine phosphatase receptor type A)
- RASA1 (RAS p21 protein activator 1)
- SFN (stratifin)
- SYK (spleen associated tyrosine kinase)
- ULK2 (unc-51 like autophagy activating kinase 2)
- USP6NL (USP6 N-terminal like)
- VCL (vinculin)
- ZNF365 (zinc finger protein 365)
- ZNF83 (zinc finger protein 83)
- ZSCAN18 (zinc finger and SCAN domain containing 18)
- ZWILCH (zwilch kinetochore protein)

Down-regulated or lower (126):
ABCG1, ACTG1, ADAM17, ADK, ADM, AGK, AGPAT1, AKAP13, ALDH9A1, ALDOA, ALOX5AP, ANXA2P1, ARHGEF17, ARRB2, ARSD, ARSL, ASCL1, ATP2C1, ATP5MJ, AVEN, B4GALT7, B9D2, BHMT2, BMS1, C2,
CAPN10, CASP3, CCDC15, CCL5, CCNL1, CD24, CHD8, CLCN7, CLDN18, CLN8, COPS8, COPZ1, CST8, CTTN, CYB561, CYP2R1, CYP2W1, DBP, DDAH2, DDT, DEGS1, DMP1, DNAH17, DNAJC4, DNAJC6,
DOCK6, DUSP4, DYRK1B, E2F2, EBF2, EYA2, FBXO5, FEZ2, FGFR2, FPR2, FRZB, FTSJ1, GALNT1, GART, GNAS, GNPDA1, GYG2, H2BC8, HK1, HLF, HLTF, HMGCS1, HNRNPA3, HTT, IL1R1,
IL6ST, IMPDH1, INPP1, KCND2, KHDC4, KIF20A, KRT5, LAMA3, LIN7A, LMX1B, LSR, MAGOHB, MAPKBP1, MISP, MMP1, MTCL1, MTDH, NALF2, NFE2L2, NPAS2, NPRL2, NRCAM, NUP93, OPLAH, OTUB1,
PGRMC1, PIN1, PLEKHJ1, PPIG, PPOX, PRB1, PSME2, PTGDR, PTP4A2, PUM2, RAB3GAP1, RAC2, RASGRF1, RBM15B, RPL18, RXYLT1, STAMBP, TCEA2, TM9SF1, TMEM109, TOP2A, TPD52L2, TRMT5, WASF3, WDR83OS,
ZNF329
